# Genes Down-Regulated In HttQ74 Changed Genes After 5 D Of Induction In PC12 Cells GSE10581

Organism: Mus musculus
Source: Enrichr library HDSigDB Mouse 2021
Set type: gene signatures collected for Huntington's disease research
Resource: https://www.hdinhd.org/

Genes (463):
Fdxr, Ifrd2, Ogfod3, Ndufaf6, Etfb, Osbpl11, Irf9, Gpr139, Nim1k, Nudt7, Xpnpep2, Onecut1, Dusp22, Megf11, Samm50, Rdm1, Eif3h, Atrip, Coa3, Rpl24, Fbxo22, Ifna14, Taldo1, G3bp2, Hid1,
Cxxc1, Kcnc1, Suox, Chrnb1, Pomgnt2, Mtif2, Gpkow, Amt, Rmi1, Alk, Dgkh, Slc25a30, Nrarp, Wipi1, Csgalnact1, Cdkl3, Imp4, Eif3d, Abca7, Dhcr7, Mlph, Rgl3, Fev, Cdk6, Cisd3,
Rtn2, Slc5a9, Dnajc14, Naaladl2, Polb, Fhl3, Large1, Nr2c1, Efnb3, Ptrh2, Echs1, Cdk18, Rps16, Bahd1, Tmcc3, Ptger4, Azin2, Csrp2, Mbd1, Urod, Commd9, Pusl1, Rgs9, Lenep, Mpdu1,
Hnrnpab, Gas2l3, Rpl15, Lrwd1, Trpv2, Tagln2, Spout1, Pcgf2, Pkig, Pde7b, Golga5, Adhfe1, Afap1, Dnpep, Heatr5a, Rangrf, Zmynd10, Gse1, Tsnax, Sctr, Il10rb, Ankrd9, Ube2l6, Mrpl58, Vtcn1,
Racgap1, Ivd, Lta4h, Tmprss7, Ccdc14, Inhba, Wsb2, Tdrd9, Nipsnap3b, Csrp1, Prkar2a, Tec, Dld, Ddt, Slc38a6, Camta1, Tead2, Apex2, Dnajc24, Cyp20a1, Rps15, Ptbp3, Rae1, Notum, Unc13c,
Clmn, Mfsd2a, H2bc18, Sh3rf1, Cib1, Efna2, Engase, Bmp4, C1qtnf4, Sptbn4, Pdia2, Rpl18, Gab2, Begain, Coro2b, Susd1, Rpl6, Ercc1, Isyna1, Wdr27, Snap91, Znhit1, Ccdc61, Arhgap18, Pithd1,
Lsg1, Prorp, H2bc21, Sult2b1, Trmt6, Smad4, Mapk3, Xylt2, Insl3, Pde4b, Krt7, Zhx2, Prrc1, Rint1, Pbxip1, Kcnc3, Duox2, Zeb1, Tep1, Ak4, Chaf1b, Kcng2, Slc8b1, Egln1, Acy1,
Desi1, Smarcal1, Bmp1, Ikbkb, Plcd1, Sirpa, Nsf, Exosc9, Homer2, Xpnpep1, Lbx2, Slc37a1, Tbcb, A3galt2, Syp, Apoc2l, Adam17, Trpm4, Serinc5, Stx1b, Rnf125, Sec24d, Orai1, Ogdh, Tspan1,
Tlcd3b, Magix, Sh3glb2, Acsl3, Bcar3, Sez6l2, Sema4d, Pnkp, Tmem11, Umodl1, Eef2, Ift27, Pabpc4, Ano10, Il31ra, Prkcz, Tiam2, Noxa1, Dpp6, Zpbp2, Rrp1b, H2bc15, Eif3f, Ttc12, Prkd2,
Gnpat, Tef, Pprc1, Praf2, Eml3, Vamp5, Cklf, Ago2, Gmeb1, Disp3, Zmat2, Mpst, Camk2n1, Hnrnpdl, Rasd2, Zfand2b, Kdm6b, Nsg1, Dars2, Vps16, Usp39, Xkr7, Prpsap1, Pelo, Tpm1,
Metrnl, Hmga1, Abhd14b, Zbtb14, Irf2bpl, Sgpl1, Arpc3, Drg1, Kctd14, Ing2, Mrps15, Coa8, Sbf2, Chat, Bmf, Clpb, Tdrd5, Igbp1, Hp, Vill, Tm7sf2, Srpk1, Fance, Shc1, Naalad2,
Yif1b, Eef1b2, Ttf2, Plekhh1, Zfand6, Mks1, Tshz3, Rab15, Smagp, S100a13, Eps8l2, Drc2, Bcdin3d, Per1, Hunk, Fam163a, Ube2q2, Crk, Hoxc6, Egf, Grk4, Ndufs8, Magi3, Tfpi, Tmem64,
Srrm1, Timeless, Tekt2, Slfnl1, Dpagt1, Prpf40b, Sass6, Ano6, Timp1, Dnaaf5, Sntb1, Sec24a, Gmfg, Bcat2, Asl, Acox1, Snx18, Stard4, Pin1rt1, Dok4, Ppm1l, Negr1, Thoc6, Ssbp4, Prkci,
Fn3k, Cript, Vapb, Emp3, Rab37, Prickle3, Shb, Aurka, Nsmce1, H2bc12, Nprl2, Slc66a2, Ldha, Slx1b, Csl, Spice1, Dgka, Cbx6, Cerk, Mad2l1bp, Xrcc5, Slc11a2, Pcbp3, Leo1, Specc1l,
Ybx1, Psmb8, Olfm1, Zdhhc7, Tesc, Slc39a6, Irs2, Plod3, H2bc14, Drc12, Bcl2l1, Prdm9, Axin2, Cryba2, Pfkl, Slc25a38, Ltk, Lrp1, Mrpl48, Pfkfb4, H2bc6, Mvd, Pigl, Ets2, Rsph9,
Ptpru, Mad2l2, Maged2, Iws1, Rras2, Tmem150a, Cfap61, Uqcrfs1, Slamf9, Reps1, Slc18a1, Arhgef3, Klf6, Cyb5r4, Rpl13a, Mdc1, Ocm, Dpp9, Arfgap1, Slc16a1, Megf10, Tbcd, Plxnb1, Pum3, Gnl2,
Mki67, Pcyt2, Ctc1, Mrpl9, Ctrl, Mpzl1, Pmm2, Dtx3, Maea, Hand1, Tmem161a, Rgl2, Tgfb1, Srp68, Ndufb8, Cdc20, Disp2, Dhx58, Lypla2, Thra, Blcap, Fdft1, Atp6v1g2, Tead3, Kctd16,
Bdh1, Cdc26, Rps10, Qdpr, Opa1, Trim46, Arpp19, Wdr5b, S1pr5, Rpl21, Pogk, Ezr, Etv2, Rab13, Hps1, Coro2a, Zmat5, Fezf2, Nme6, Rph3al, Ccdc51, Chek2, Usp2, S100a6, Nfatc2ip,
Furin, Rcbtb2, Shisal1, Gale, Anapc5, Gnb5, Ssr4, Rsph1, Dbndd2, Slc28a2b, Pdp1, Ap1g2, Tuft1

Study: GSE10581
